Organism: Homo sapiens
Source: Enrichr library LINCS L1000 Chem Pert Consensus Sigs
Set type: genes differentially expressed after treatment with a drug or compound
Resource: https://maayanlab.cloud/sigcom-lincs/#/Download

Up-regulated or higher (242):
ABCA8, ACAT1, ACSL1, ACSM3, ADAMTS1, ADCY7, ADCY9, ADGRA3, ADGRG6, ADH1B, ADIPOQ, ADIRF, ADK, ADRA2A, ADRB2, AHNAK, AKAP7, AKR1C1, AKR1C2, AKR1C3, ALCAM, AMOTL2, ANKRD28, ANXA1, ANXA11,
APOD, AQP1, AQP3, AR, ARHGAP17, ARHGAP29, ASPH, ASRGL1, ATP2B1, ATP5MG, AXL, BASP1, C2CD2, C4BPB, C6, CASP10, CCL19, CD302, CD36, CD99, CDKN2C, CEP70, CES1, CFD, CHRDL1,
CIDEC, CLEC3B, CLGN, CLU, COBL, COL4A5, COQ2, CPM, CPS1, CREB3L2, CREM, CRYBG3, CSNK1A1, CTBP2, CXCL12, CYBA, CYC1, CYP4B1, DBI, DCLK1, DCN, DEFB1, DHRS9, DKK1, DNAJC12,
DUSP5, EFHD1, EHD1, ELK3, ELOVL5, EMP2, EPB41L4B, EPCAM, ESR1, ETS2, FABP4, FAM13A, FGF13, FHL1, FMO2, FOLR1, FOXA1, G0S2, GAL, GNAL, GNAS, GNG11, GPX3, GRB14, GSTA1,
GSTM3, GUCY1A1, GULP1, HEBP2, HMGB3, HMGN3, HOXC6, HOXD1, HPGD, HSPA14, HSPB8, HTATIP2, IFIT1, IFIT2, IFT57, IGF1, IL1R1, INPP5A, IRX5, ISG15, JADE2, KCNS3, KDM5D, KLK11, LAMA2,
LGALS1, LGR4, LIPA, LMO2, LPL, MAGEA12, MAGEA3, MAGEA6, MAGEB2, MAMLD1, MAP7, MBP, MDFIC, MGLL, MT1F, MTMR1, MX1, MYO5C, MYOF, NAV3, NBPF10, NECTIN3, NNMT, NOTCH2, NOTCH2NLA,
NPY1R, NR2F2, NR3C1, NRP1, NXT2, OAS2, OLFML3, OSR2, PDCD4, PDP1, PERP, PHACTR2, PLA2G2A, PLAAT1, PLAAT3, PLAC8, PLEKHF2, PLIN1, PPARG, PPP1R14B, PPP1R1A, PPP3CA, PRG2, PROM1, PTGDS,
PUF60, RAB11FIP2, RAB1B, RAI2, RAP1GAP2, REEP1, RIPK2, RND3, RTL8C, RTN1, RTN3, S100A11, S100A4, SAMHD1, SASH1, SC5D, SCGB1A1, SCGB1D2, SERPINB6, SERPING1, SHTN1, SLC25A24, SLC27A2, SLC37A4, SLC9A6,
SMARCA1, SOHLH2, SORL1, SOSTDC1, SPATS2L, SPON1, SST, STAT4, STMN2, STS, SVEP1, SYNM, TACSTD2, TARP, TBC1D9, TDO2, TENT5A, TFPI, TFPI2, TGFBR3, TIMM8B, TMEM126B, TMSB15A, TPBG, TPD52L1,
TPSAB1, TSC22D2, TSPYL5, TTC39A, TXNDC9, UBL3, UCP2, UGT2B15, UGT2B28, UPK1B, VAMP8, VNN1, VTCN1, WASL, WWC1, YES1, ZBTB18

Down-regulated or lower (247):
PKIA, SLC2A1, PDPN, BSG, TESC, MYBPC1, PI3, CRCT1, CLEC7A, SEMA3B, PIP5K1B, TIMM17A, NUSAP1, CA12, COL6A3, LEF1, PGGHG, MGP, EPYC, CSTB, DIPK1A, CTSD, CADM1, MPHOSPH8, C1R,
MMP12, SHB, PEBP1, RSL1D1, C5AR1, GPX2, GPX1, COL5A1, KRT14, TRIB2, COL1A2, IGFBP2, SDC4, EIF1AX, CCPG1, ID3, KCNN4, CD27, IPO7, FOXO1, PRDX2, TCEAL2, ETHE1, TBC1D8B, ANKRD10,
SLC12A8, JAG1, S100A7, TOMM20, ESF1, POU2AF1, ERAP1, RGS4, SERPINE2, IL32, KCNE4, SERINC5, RELB, SLC2A3, ZNF91, NMRK1, ALDH4A1, IVNS1ABP, TRAPPC3, ALDH1B1, SERPINA1, ZNF274, CD9, COXFA4L2, LOXL2,
SOX9, KIFAP3, NAP1L3, RGS1, NOX4, TPP1, BIRC3, SULF1, PLOD1, COMP, TAL1, NPIPA1, SLC6A8, CD52, TAPBPL, CHI3L2, STATH, SULT1C2, ENO2, SPOCK2, BCL2A1, PFKL, COL5A2, SMCO4, PTPRZ1,
SIRT3, LGALS4, AOC1, KRT23, PCNA, IL1RN, SPARC, TMEM230, CDK14, HLA-DPA1, VDR, LCK, CHI3L1, DEPP1, IL7R, BGN, DNM1L, TNFSF4, CA9, ADM, PKM, COCH, RRM2, RHOB, HTRA1,
S100A2, SELE, NDRG1, DYNC1LI2, LTB, SNX5, ACOX2, ALDH5A1, SLC39A14, FERMT1, A2M, CLEC5A, AOPEP, SLC16A1, NRP2, ABCC3, PNMA2, ZNF576, ACAA1, TSPAN8, HEPH, SPRR1A, KRT6A, IL2RG, BPGM,
RNF128, SPRR2B, MMP13, SPRR1B, SOD2, TLE2, COG7, PHLDA1, ABCF2, LRRC15, POSTN, FMOD, CTSB, FKBP11, SH3YL1, TBC1D4, SLC4A4, PPT1, IGLL1, CD247, CLNS1A, PRKCQ, GJA1, CHST2, LY6D,
CST7, DCTD, TMPRSS4, HAPLN1, PLEKHA5, IFRD2, COL8A1, HSD11B2, DNAJA3, RBM34, INPP5F, PRUNE2, EPHB2, MOXD1, JUNB, FN1, ACTN1, JAM3, GPI, MUC5B, CLEC2D, RCAN1, CST1, VEGFA, GRB7,
KRT13, RBM38, MRC2, SERPINA3, TPM2, NRN1, SELENOW, DMPK, ATP1A1, SYT11, AK4, TOX, MMP1, SOBP, CXCL5, RGS2, ROBO1, GLUL, FXYD3, CST4, E2F2, RFNG, ITGA6, PAK1, MSMO1,
SPRR3, CEMIP, IFNGR2, RBP1, PACSIN2, GSAP, HLA-DRA, SLC12A2, CA2, KRT16, TPI1, CD74, LYZ, MMP11, PLOD2, TUBB2B, ODAM, MMP9, RCBTB2, HLA-DRB1, VCAM1, TRAF5

Set: CPI-360
